Organism: Homo sapiens
Source: Enrichr library Proteomics Drug Atlas 2023
Set type: proteins whose abundance changes after treatment with a compound
Resource: https://www.nature.com/articles/s41587-022-01539-0

Up-regulated or higher (144):
- METTL9 (methyltransferase 9, His-X-His N1(pi)-histidine)
- ARL13B (ARF like GTPase 13B)
- PLA2G6 (phospholipase A2 group VI)
- SOX7 (SRY-box transcription factor 7)
- DOT1L (DOT1 like histone lysine methyltransferase)
- CUEDC1 (CUE domain containing 1)
- SLC6A8 (solute carrier family 6 member 8)
- ARHGEF3 (Rho guanine nucleotide exchange factor 3)
- EPB41L1 (erythrocyte membrane protein band 4.1 like 1)
- B2M (beta-2-microglobulin)
- ZC3H12A (zinc finger CCCH-type containing 12A)
- SPINT2 (serine peptidase inhibitor, Kunitz type 2)
- NSUN3 (NOP2/Sun RNA methyltransferase 3)
- CRCP (CGRP receptor component)
- NUDT6 (nudix hydrolase 6)
- S100A2 (S100 calcium binding protein A2)
- CCPG1 (cell cycle progression 1)
- FAN1 (FANCD2 and FANCI associated nuclease 1)
- USP43 (ubiquitin specific peptidase 43)
- SYNE4 (spectrin repeat containing nuclear envelope family member 4)
- PTTG1IP (PTTG1 interacting protein)
- MUC16 (mucin 16, cell surface associated)
- MSMO1 (methylsterol monooxygenase 1)
- TRIM2 (tripartite motif containing 2)
- PABPC1 (poly(A) binding protein cytoplasmic 1)
- GAS2L1 (growth arrest specific 2 like 1)
- ARHGDIB (Rho GDP dissociation inhibitor beta)
- ITGB1BP1 (integrin subunit beta 1 binding protein 1)
- SLC71A2 (solute carrier family 71 member 2)
- MPZL2 (myelin protein zero like 2)
- ZNF367 (zinc finger protein 367)
- OASL (2'-5'-oligoadenylate synthetase like)
- TFAP4 (transcription factor AP-4)
- CFAP97 (cilia and flagella associated protein 97)
- NR1D2 (nuclear receptor subfamily 1 group D member 2)
- ADAT2 (adenosine deaminase tRNA specific 2)
- ABCC5 (ATP binding cassette subfamily C member 5)
- PIP4P2 (phosphatidylinositol-4,5-bisphosphate 4-phosphatase 2)
- IQCE (IQ motif containing E)
- FUNDC1 (FUN14 domain containing 1)
- CPA4 (carboxypeptidase A4)
- SLC29A1 (solute carrier family 29 member 1 (Augustine blood group))
- VIM (vimentin)
- SLC11A2 (solute carrier family 11 member 2)
- MB21D2 (Mab-21 domain containing 2)
- SUPT7L (SPT7 like, STAGA complex subunit gamma)
- AGPAT3 (1-acylglycerol-3-phosphate O-acyltransferase 3)
- CORO1A (coronin 1A)
- CDCA3 (cell division cycle associated 3)
- TMA7 (translation machinery associated 7 homolog)
- DEPDC1B (DEP domain containing 1B)
- MED8 (mediator complex subunit 8)
- MLLT1 (MLLT1 super elongation complex subunit)
- TCEA2 (transcription elongation factor A2)
- MZT2B (mitotic spindle organizing protein 2B)
- SFR1 (SWI5 dependent homologous recombination repair protein 1)
- TINAGL1 (tubulointerstitial nephritis antigen like 1)
- JAG2 (jagged canonical Notch ligand 2)
- INAVA (innate immunity activator)
- PDCD2L (programmed cell death 2 like)
- GATA6 (GATA binding protein 6)
- ZG16B (zymogen granule protein 16B)
- GTF2H2 (general transcription factor IIH subunit 2)
- PHACTR2 (phosphatase and actin regulator 2)
- AFF3 (ALF transcription elongation factor 3)
- POLR1D (RNA polymerase I and III subunit D)
- SNTB1 (syntrophin beta 1)
- RBM48 (RNA binding motif protein 48)
- AP1M1 (adaptor related protein complex 1 subunit mu 1)
- ZFYVE27 (zinc finger FYVE-type containing 27)
- DCLRE1A (DNA cross-link repair 1A)
- LCP1 (lymphocyte cytosolic protein 1)
- ZNF799 (zinc finger protein 799)
- ZNF544 (zinc finger protein 544)
- BRD3 (bromodomain containing 3)
- ZBTB43 (zinc finger and BTB domain containing 43)
- CBARP (CACN subunit beta associated regulatory protein)
- PPP2R3C (protein phosphatase 2 regulatory subunit B''gamma)
- GSE1 (Gse1 coiled-coil protein)
- AXIN2 (axin 2)
- GLI2 (GLI family zinc finger 2)
- SC5D (sterol-C5-desaturase)
- MAST3 (microtubule associated serine/threonine kinase 3)
- AKIRIN2 (akirin 2)
- FBXW7 (F-box and WD repeat domain containing 7)
- ZNF91 (zinc finger protein 91)
- ZNF236 (zinc finger protein 236)
- NUCB2 (nucleobindin 2)
- CNTLN (centlein)
- ZNF511 (zinc finger protein 511)
- ZSCAN25 (zinc finger and SCAN domain containing 25)
- LIMCH1 (LIM and calponin homology domains 1)
- TP73 (tumor protein p73)
- CBLL1 (Cbl proto-oncogene like 1)
- ZNF337 (zinc finger protein 337)
- GMCL2 (germ cell-less 2, spermatogenesis associated)
- CCSER2 (coiled-coil serine rich protein 2)
- ZNF700 (zinc finger protein 700)
- CLU (clusterin)
- HFE (homeostatic iron regulator)
- PPIG (peptidylprolyl isomerase G)
- SRGAP3 (SLIT-ROBO Rho GTPase activating protein 3)
- TMEM87B (transmembrane protein 87B)
- AHDC1 (AT-hook DNA binding motif containing 1)
- PIP (prolactin induced protein)
- MMADHC (metabolism of cobalamin associated D)
- MKRN3 (makorin ring finger protein 3)
- E4F1 (E4F transcription factor 1)
- VCF1 (VCP nuclear cofactor family member 1)
- FARP2 (FERM, ARH/RhoGEF and pleckstrin domain protein 2)
- RNF170 (ring finger protein 170)
- KLHL8 (kelch like family member 8)
- GSTZ1 (glutathione S-transferase zeta 1)
- DMWD (DM1 locus, WD repeat containing)
- ZNF189 (zinc finger protein 189)
- STXBP6 (syntaxin binding protein 6)
- PLPP6 (phospholipid phosphatase 6)
- ZFAND3 (zinc finger AN1-type containing 3)
- SLC19A1 (solute carrier family 19 member 1)
- PKHD1L1 (PKHD1 like 1)
- TXNDC11 (thioredoxin domain containing 11)
- IFT56 (intraflagellar transport 56)
- ANKRD39 (ankyrin repeat domain 39)
- DCAF10 (DDB1 and CUL4 associated factor 10)
- ZNF616 (zinc finger protein 616)
- RNF126 (ring finger protein 126)
- CUX1 (cut like homeobox 1)
- ZSCAN29 (zinc finger and SCAN domain containing 29)
- FAM135A (family with sequence similarity 135 member A)
- R3HCC1L (R3H domain and coiled-coil containing 1 like)
- NDEL1 (nudE neurodevelopment protein 1 like 1)
- MON1A (MON1 vesicular trafficking associated A)
- PRSS12 (serine protease 12)
- EPHA4 (EPH receptor A4)
- GLRX5 (glutaredoxin 5)
- NFYB (nuclear transcription factor Y subunit beta)
- BMP4 (bone morphogenetic protein 4)
- CTDSP1 (CTD small phosphatase 1)
- TULP3 (TUB like protein 3)
- CAPN6 (calpain 6)
- IRF3 (interferon regulatory factor 3)
- ACTN3 (actinin alpha 3)
- PITX1 (paired like homeodomain 1)
- BICRA (BRD4 interacting chromatin remodeling complex associated protein)

Down-regulated or lower (146):
- LYRM1 (LYR motif containing 1)
- PARP8 (poly(ADP-ribose) polymerase family member 8)
- HYAL2 (hyaluronidase 2)
- PRG4 (proteoglycan 4)
- ID1 (inhibitor of DNA binding 1)
- CNKSR1 (connector enhancer of kinase suppressor of Ras 1)
- FIG4 (FIG4 phosphoinositide 5-phosphatase)
- PLEKHG4 (pleckstrin homology and RhoGEF domain containing G4)
- TMEM64 (transmembrane protein 64)
- KDM5B (lysine demethylase 5B)
- LSM5 (LSM5 homolog, U6 small nuclear RNA and mRNA degradation associated)
- FEZ2 (fasciculation and elongation protein zeta 2)
- CCDC150 (coiled-coil domain containing 150)
- AP1S2 (adaptor related protein complex 1 subunit sigma 2)
- NKIRAS2 (NFKB inhibitor interacting Ras like 2)
- CRYM (crystallin mu)
- RAD51D (RAD51 paralog D)
- CILP2 (cartilage intermediate layer protein 2)
- FBXO33 (F-box protein 33)
- DUSP6 (dual specificity phosphatase 6)
- TANGO2 (transport and golgi organization 2 homolog)
- PIGS (phosphatidylinositol glycan anchor biosynthesis class S)
- VPS51 (VPS51 subunit of GARP complex)
- MTX2 (metaxin 2)
- SEL1L3 (SEL1L family member 3)
- CENPS (centromere protein S)
- PROSER1 (proline and serine rich 1)
- DTNB (dystrobrevin beta)
- PDZD11 (PDZ domain containing 11)
- TACSTD2 (tumor associated calcium signal transducer 2)
- F2RL1 (F2R like trypsin receptor 1)
- PPHLN1 (periphilin 1)
- CHCHD4 (coiled-coil-helix-coiled-coil-helix domain containing 4)
- PSMB9 (proteasome 20S subunit beta 9)
- MOCOS (molybdenum cofactor sulfurase)
- USP31 (ubiquitin specific peptidase 31)
- ATP9A (ATPase phospholipid transporting 9A)
- WDR20 (WD repeat domain 20)
- CYBRD1 (cytochrome b reductase 1)
- ZRSR2 (zinc finger CCCH-type, RNA binding motif and serine/arginine rich 2)
- EDEM2 (ER degradation enhancing alpha-mannosidase like protein 2)
- MEST (mesoderm specific transcript)
- SYPL1 (synaptophysin like 1)
- ANKRD13D (ankyrin repeat domain 13D)
- RFXANK (regulatory factor X associated ankyrin containing protein)
- ACTBL2 (actin beta like 2)
- TMCC1 (transmembrane and coiled-coil domain family 1)
- ENGASE (endo-beta-N-acetylglucosaminidase)
- BLOC1S2 (biogenesis of lysosomal organelles complex 1 subunit 2)
- NIN (ninein)
- INPP5A (inositol polyphosphate-5-phosphatase A)
- DHCR24 (24-dehydrocholesterol reductase)
- MIER3 (MIER family member 3)
- TIMP3 (TIMP metallopeptidase inhibitor 3)
- ST6GALNAC4 (ST6 N-acetylgalactosaminide alpha-2,6-sialyltransferase 4)
- DAP (death associated protein)
- OSTF1 (osteoclast stimulating factor 1)
- CPVL (carboxypeptidase vitellogenic like)
- GPN3 (GPN-loop GTPase 3)
- PRMT8 (protein arginine methyltransferase 8)
- TOMM5 (translocase of outer mitochondrial membrane 5)
- SEMA3A (semaphorin 3A)
- RPE (ribulose-5-phosphate-3-epimerase)
- EPHA1 (EPH receptor A1)
- APLF (aprataxin and PNKP like factor)
- TLR3 (toll like receptor 3)
- NF1 (neurofibromin 1)
- ITPRIPL2 (ITPRIP like 2)
- UBQLN1 (ubiquilin 1)
- EIF5A2 (eukaryotic translation initiation factor 5A2)
- FHL1 (four and a half LIM domains 1)
- SERINC1 (serine incorporator 1)
- SIGIRR (single Ig and TIR domain containing)
- ALG5 (ALG5 dolichyl-phosphate beta-glucosyltransferase)
- MYPOP (Myb related transcription factor, partner of profilin)
- NOP10 (NOP10 ribonucleoprotein)
- CSTF2 (cleavage stimulation factor subunit 2)
- TENT2 (terminal nucleotidyltransferase 2)
- TMCO4 (transmembrane and coiled-coil domains 4)
- CALB2 (calbindin 2)
- MYO15A (myosin XVA)
- FAR2 (fatty acyl-CoA reductase 2)
- KMT2B (lysine methyltransferase 2B)
- KDELR1 (KDEL endoplasmic reticulum protein retention receptor 1)
- UQCR10 (ubiquinol-cytochrome c reductase, complex III subunit X)
- RUSC2 (RUN and SH3 domain containing 2)
- ZFP37 (ZFP37 zinc finger protein)
- TTC39A (tetratricopeptide repeat domain 39A)
- MAPK7 (mitogen-activated protein kinase 7)
- UBE2R2 (ubiquitin conjugating enzyme E2 R2)
- SLC17A5 (solute carrier family 17 member 5)
- PSEN2 (presenilin 2)
- BBS7 (Bardet-Biedl syndrome 7)
- ADAM15 (ADAM metallopeptidase domain 15)
- SVIP (small VCP interacting protein)
- SHKBP1 (SH3KBP1 binding protein 1)
- TSLIG3C (tRNA splicing ligase complex subunit 3C)
- ITGB1 (integrin subunit beta 1)
- ADGRF1 (adhesion G protein-coupled receptor F1)
- SIRT2 (sirtuin 2)
- RASSF5 (Ras association domain family member 5)
- MAPK14 (mitogen-activated protein kinase 14)
- ANKRD54 (ankyrin repeat domain 54)
- DFFB (DNA fragmentation factor subunit beta)
- LARGE2 (LARGE xylosyl- and glucuronyltransferase 2)
- DZIP3 (DAZ interacting zinc finger protein 3)
- BCL2L1 (BCL2 like 1)
- DDX60 (DExD/H-box helicase 60)
- IFNGR1 (interferon gamma receptor 1)
- FZR1 (fizzy and cell division cycle 20 related 1)
- FKBP1A (FKBP prolyl isomerase 1A)
- PHLDB3 (pleckstrin homology like domain family B member 3)
- ADSS1 (adenylosuccinate synthase 1)
- C7 (complement C7)
- CCDC77 (coiled-coil domain containing 77)
- RBM42 (RNA binding motif protein 42)
- STK17A (serine/threonine kinase 17a)
- TMEM184A (transmembrane protein 184A)
- PTRHD1 (peptidyl-tRNA hydrolase domain containing 1)
- TNFSF9 (TNF superfamily member 9)
- NFE2L3 (NFE2 like bZIP transcription factor 3)
- NBEA (neurobeachin)
- SON (SON DNA and RNA binding protein)
- PLEKHN1 (pleckstrin homology domain containing N1)
- MERTK (MER proto-oncogene, tyrosine kinase)
- SRXN1 (sulfiredoxin 1)
- CDC37L1 (cell division cycle 37 like 1, HSP90 cochaperone)
- NCOR1 (nuclear receptor corepressor 1)
- DMTN (dematin actin binding protein)
- TRIM7 (tripartite motif containing 7)
- MYO1G (myosin IG)
- SELENOT (selenoprotein T)
- CDKN1B (cyclin dependent kinase inhibitor 1B)
- RNF146 (ring finger protein 146)
- ENO1 (enolase 1)
- OGFOD3 (2-oxoglutarate and iron dependent oxygenase domain containing 3)
- TMEM231 (transmembrane protein 231)
- CD9 (CD9 molecule)
- CIB1 (calcium and integrin binding 1)
- YIF1A (Yip1 interacting factor homolog A, membrane trafficking protein)
- OSTM1 (osteoclastogenesis associated transmembrane protein 1)
- TMED2 (transmembrane p24 trafficking protein 2)
- CTTNBP2 (cortactin binding protein 2)
- SSR1 (signal sequence receptor subunit 1)
- RAP1GAP2 (RAP1 GTPase activating protein 2)
- RGL3 (ral guanine nucleotide dissociation stimulator like 3)

Set: Boc-4mesyloxypiperidine
